# MTOR knockdown 96h PC3

Organism: Homo sapiens
Source: Enrichr library L1000 Kinase and GPCR Perturbations
Set type: genes differentially expressed after knockdown, knockout, mutation or overexpression of the named gene
Resource: https://clue.io/

Up-regulated or higher (300):
ADAM18, AKAP10, AKAP5, AMELY, ANGEL1, ANXA9, AP4E1, APIP, APOA2, ARFGEF1, ARID5B, ARSD, ATF7, ATG10, ATP2A1, ATP2B3, ATXN3, ATXN8OS, AVPR1A, BAIAP2L2, BIN3-IT1, BPHL, C22orf46P, CACNA1C, CACNA1S,
CACNG2, CACNG5, CADM1, CAMK1G, CBLIF, CBY1, CELA3B, CEP162, CEP290, CFAP43, CFAP68, CHRNA4, CHRNB3, CIITA, CNTNAP3B, COMMD4, CRBN, DDX28, DEDD, DELEC1, DEPDC5, DIAPH2-AS1, DKK2, DLG2, DLGAP2,
DMPK, DRD1, DSTYK, DUS2, EDN1, EIF4A2, ELSPBP1, EPHA5, ERCC5, ERI3, ETAA1, FAM13C, FAM186A, FAM204A, FAM224A, FBXO4, FLJ20712, FLJ21369, FN3KRP, FRMD1, FRMD4A, GAD2, GALT, GCNT4, GGA2,
GJA9, GLRA3, GNAT2, GOLGA8G, GPR153, GPR25, GPR6, GPR75, GRIN2B, GRN, GYS2, H2BC15, H3-4, H4C13, HACL2, HBBP1, HCN4, HERC2, HLA-DRB4, HNRNPA3P1, HR44, HRH4, HS3ST3B1, HTR1E, IFNA2,
IFNA5, IFNW1, IGFBP2, IKZF2, IL15RA, IMPG1, ING4, ITFG2, ITGB1, KALRN, KCNA1, KCNB2, KCNH6, KCNK2, KHDRBS2, KIAA0087, KIR2DL4, KLHDC2, KLHL24, KNL1, KNOP1, KRTAP1-3, KRTAP2-4, KRTAP9-9, LAMB4,
LARP7, LATS1, LILRB5, LIMCH1, LOC100127886, LOC100130331, LOC100294145, LOC100505960, LOC100507164, LOC1720, LOC57399, LOC729164, LPAL2, LPIN1, LRCH1, MAGEB4, MANEA, MAP3K13, MARF1, MAT2B, MATN1, MAU2, MC3R, MGC4859, MIP,
MLLT10, MMP20, MMP27, MRPL20, MSH4, MTMR10, MUSK, MYO7B, MYOM2, NCOA3, NDST3, NDUFAF5, NDUFB1, NEUROD2, NEUROD4, NFATC3, NFYA, NGB, NHP2, NIPAL3, NOD1, NOVA2, NPVF, NPY6RP, NR1H2,
NYX, OLFM1, OMP, OPN1SW, OR2B2, OR2F1, OR2W1, OR3A2, P2RX2, PAM16, PCDH11X, PDC, PDCD6, PDE6C, PDE6H, PDPR, PEX5L, PIK3CD, PIMREG, PIN4, PKD1L1-AS1, PLPPR4, PPIL2, PPWD1, PRDM9,
PREX2, PRO2964, PSG11, PSTPIP1, PTPRJ, PTTG2, PURG, RAB3GAP2, RAB9BP1, RAD52, RAPGEF3, RARB, RARS2, REPS1, RFPL1, RIMS1, RIPPLY3, RNPS1, RP2, RPL12, RPL13, RPL22, RPL35A, RPL5, RPL7,
RPS14, RPS14P3, RPS3A, RPS9, SCN2B, SCN8A, SEC63, SEMG1, SIK2, SIRT5, SLC25A30, SLC30A4, SLTM, SMG7-AS1, SMIM2, SNORA21, SNX2, SNX29P2, SP3P, SPACA1, SPICE1, SSTR2, ST6GALNAC2, STK25, STXBP5L,
SUSD4, SYF2, SYNGR1, TAS2R14, TAS2R9, TASP1, TBL1Y, TBR1, TBX1, TCP10L, TEX12, TGM4, TIGD6, TLL1, TMEM156, TP53AIP1, TPT1P8, TRA2A, TRAPPC11, TRAPPC6A, TRMT44, TRPC4, TRPC5, TRPM1, TSPAN2,
TTLL5, ULK4, USH2A, USP3, VHL, VNN1, WNT6, WSCD2, YIPF4, ZFAND6, ZNF214, ZNF234, ZNF277, ZNF407, ZNF440, ZNF460, ZNF480, ZNF484, ZNF518A, ZNF613, ZNF701, ZNF711, ZNF76, ZNF80, ZNF81

Down-regulated or lower (300):
ABCA11P, ABCG4, ACTL7A, ADGRF1, ADRM1, AEN, AIFM1, ALDOA, ANAPC1, APOBEC3B, AQP2, ARHGAP11A, ARIH2, ARVCF, ASCC1, ASNSD1, ATP13A2, ATP5F1B, ATXN7L1, AURKA, BAD, BBS7, BCCIP, BIRC5, BMPR1B,
BOP1, BPNT2, C10orf95, C22orf31, C6orf47, CARS1, CASKIN2, CATSPERZ, CCDC28B, CCDC33, CCDC86, CCDC9, CCIN, CCT6A, CCT8, CCZ1, CDC25A, CDK2, CDK20, CDKL2, CEACAM4, CENPI, CEP72, CFAP410, CFAP45,
CFAP70, CHGA, CLCC1, CLCN4, CLDN9, CLEC1B, CNBP, COA1, COG5, COPB2, COX11, CPLANE2, CRYGC, CSK, CSRNP2, CST8, CTDNEP1, CTDSPL, CTLA4, DAG1, DCUN1D4, DHRS7, DLX6, DNAI7, DNAJC11,
DNTTIP2, DPF2, DSCC1, DUSP3, EDRF1, ELAC2, ELP6, ENOPH1, ENOX2, EPHB2, EXOG, FABP5, FASTKD2, FASTKD4, FBXL18, FER, FIS1, FKBP6, FOXD2, FOXL1, FRS3, FSTL4, G3BP2, GART, GEMIN7,
GFRA2, GFRA3, GGCT, GHSR, GLRX3, GP2, GRK1, GSK3A, GSN-AS1, GSTM2, GSTO1, HEATR1, HJURP, HLCS, HMGB1, HNF4A, HNRNPA0, HTR1D, IGHG1, IGSF9B, IL36A, INCENP, INTS15, IPO4, IRS4,
ISCA1, JMJD6, KCNC2, KDM4B, KDSR, KIF2C, KLK15, KPNA1, KPNB1, KRT10, KRT37, LCN1, LETM1, LGALS14, LGMN, LOC100131510, LOC100506571, LOC79999, LORICRIN, LRFN4, LRRC42, LSR, LSS, LYN, MADCAM1,
MAN2A2, MCF2, MLEC, MOCS3, MRPL19, MRPS18C, MSL3, MST1L, MTERF3, MUC8, MYBL2, MYH15, NCR1, NF2, NFX1, NOC2L, NOS3, NPEPL1, NR2F6, NTRK1, NUP62, NUP85, NUP98, NXT1, ODF1,
ORAI2, P4HB, PAFAH1B3, PARP1, PARP2, PBX2, PCDHB1, PCDHGA1, PDK1, PDXK, PEX16, PFKFB4, PGAP6, PGK2, PGM1, PHF7, PHKA1, PIN1, PITX3, PNLIPRP2, POMT2, PPA2, PPP2R5B, PRKACG, PRM1,
PSCA, PSKH1, PSMB2, PSMD2, PUS7, QSER1, RAB2A, RAB8A, RAC2, RAD51C, RAE1, RALB, RAP2B, RASSF8, REEP2, RHO, RHOC, RHOT1, RIPK1, RIT1, RNF25, RNH1, RPL30, RPL3L, RPL9,
RPLP0, RPS19, RPS20, RPS28, RPS3, RRP1B, RUNX1, RUVBL2, RWDD2A, S100A6, SAA3P, SCAND2P, SCLY, SDHB, SEC22A, SH3BP1, SH3GL1, SLC12A4, SLC1A5, SLC2A8, SLC30A1, SLC30A5, SLC3A2, SLC66A1, SLC67A1-AS,
SLC6A13, SMARCD1, SMYD5, SNX24, SP2, SPATA6, STUB1, SUPT5H, SURF2, SUV39H1, TACO1, TADA2A, TBX10, TBX4, TCP11, TFEB, THOC5, TIMM44, TMCO1, TMEM109, TMX2, TNFSF9, TNR, TRAIP, TREH,
TRMO, TRPM3, TRPV5, TUBA8, TULP1, UBAP1, UBC, UCP3, UQCRC1, WDCP, WDR25, WWP2, YIF1B, ZC2HC1C, ZFTA, ZMPSTE24, ZNF207, ZNF410, ZNF426, ZNF443, ZNF451, ZNF592, ZNF79, ZP2, ZSCAN5A
